Gene list: Microglia (Type 2) Gene Module From Human Brain PMID20616000
Species: Homo sapiens
Database: Enrichr library HDSigDB Human 2021
Study: PMID:20616000
Set type: gene signatures collected for Huntington's disease research
Resource: https://www.hdinhd.org/

Genes (134):
MYH11, TGM2, CYP1B1, EPAS1, TNFRSF10C, HILPDA, SERPING1, ZFP36L2, TPM2, VCAM1, ACTA2, MTHFD2, C1S, PYHIN1, PFKFB3, RHOB, MYOF, COL4A1, S100A10, HSPB1, TM4SF1, CCN1, SAT1, CRISPLD2, SRGN,
HSPA1B, PLSCR1, MNDA, CD93, MGP, C5AR1, EMP1, RNASE4, GEM, SHC1, CEBPD, TAGLN, TNFRSF10B, FOS, COLEC12, IL33R, VWF, PXDC1, TIMP1, ECM2, CXCL2, CHI3L1, LRRC32, PNP, JUNB,
C1R, NIBAN1, ID1, GBP1, GJA4, IFITM3, ADAMTS1, MCL1, CCL2, ANGPTL4, CP, ENG, TNFRSF1A, CDH5, DDR2, NFIL3, VIM, TNFRSF1B, FN1, PLP2, ANXA2, APOLD1, COL4A2, CD44, ADM,
LGALS3, IFITM1, PECAM1, SERPINA3, BTG2, CSPG4, HSPA1A, ANXA2P2, TUBB6, SIK1, IL1R1, PLN, IFITM2, CDKN1A, ICAM1, ANGPT2, DUSP1, TNFRSF10D, RGS1, ID3, SLC39A14, YBX3, MARCHF3, CFH, SMTN,
CXCL1, CLDN5, BCL6, CHSY1, TNFRSF10A, BAG3, DEPP1, DCN, GADD45B, GBP2, PDLIM1, CLIC1, ANXA1, DNAJB1, PLA1A, RBPMS, PODXL, TIPARP, CXCL3, CEBPB, GADD45A, IGFBP4, ICAM2, SLCO4A1, ZFP36,
SMAD6, ITPR3, GBP3, TAP1, TAGLN2, FLNA, MAFF, PLIN2, KLF4
